Organism: Homo sapiens
Source: Harmonizome dataset LINCS L1000 CMAP Signatures of Differentially Expressed Genes for Small Molecules
Set type: small molecule perturbation
Association: gene-small molecule associations by differential expression of gene following small molecule perturbation
Measurement: gene expression by L1000 assay

Increased expression (53):
1060P11.3 ADRB2 AHNAK2 ALCAM ALDOC ASCL1 BZW2 CD47 CHAC1 CNOT4 COMP CTSK CXCL5 CXCL8 DHCR7 ELOVL6 FABP7 FADS1 GALNT3 HMGCR HMGCS1 IDI1 INSIG1 LDLR LSS
MID1 MSMO1 MSRB2 MTSS1 MXRA5 MYLK NIBAN1 NT5E PDGFC POLD4 POPDC3 PTK2 PTPRK SC5D SCD SEL1L3 SERPINF1 SNCA SQLE SRPX STEAP1 STK17A TGFBI TMCC1 TRIM2
TSPAN13 TSPYL5 TUBA1A

Decreased expression (20):
- CA2 (carbonic anhydrase 2)
- DACH1 (dachshund family transcription factor 1)
- E2F2 (E2F transcription factor 2)
- ELANE (elastase, neutrophil expressed)
- FBP1 (fructose-bisphosphatase 1)
- GATA3 (GATA binding protein 3)
- GLUL (glutamate-ammonia ligase)
- IGHM (immunoglobulin heavy constant mu)
- KRT18 (keratin 18)
- MUC4 (mucin 4, cell surface associated)
- RAD23B (RAD23 nucleotide excision repair protein B)
- RGS4 (regulator of G protein signaling 4)
- RGS5 (regulator of G protein signaling 5)
- RTN1 (reticulon 1)
- SCGB2A2 (secretoglobin family 2A member 2)
- TACSTD2 (tumor associated calcium signal transducer 2)
- TCIM (transcriptional and immune response regulator)
- TCL1A (TCL1 family AKT coactivator A)
- TFF1 (trefoil factor 1)
- XIST (X inactive specific transcript)

Gene set: BRD-K97274161_N-{2-[benzyl(isopropyl)amino]ethyl}-4-({[(4-methylphenyl)sulfonyl]amino}methyl)benzamide_A375_24.0_h_10.0_um
